CPC008 PC3 24H-BRD-K91913968-10.0
Homo sapiens, Enrichr library LINCS L1000 Chem Pert

Set type: genes differentially expressed after treatment with a drug or compound
Resource: https://clue.io/

Up-regulated or higher (70):
ACTG1, ADH5, AKR1C2, AKT1, ANP32A, AP2S1, APOE, ARG2, ARHGEF3, ASRGL1, ATG9A, ATP11B, ATXN10, AZGP1P1, BAP1, BAX, BCR, BEX4, C2CD5, CA14, CCDC106, CCL25, CCR9, CDHR1, CDKN2D,
CEP76, CFH, CHRNA9, CTRB2, CYP2R1, DCTD, DPM2, DTL, EMC7, ERLIN1, FOXRED2, H2BC8, HEMK1, HLF, HRC, JPT2, JUN, KIF18B, KIF2C, KIF5C, LAP3, MAP2K2, MEIS3P1, MPIG6B, MTMR7,
NBR1, NCR3, NOSIP, NPC1, NR0B1, NR0B2, PCLAF, PKP3, POLD4, PRKAG2, PTK2B, RAP1GAP, REX1BD, SLC27A3, SMC1A, SNCA, TNFAIP8, UBE2C, UBQLN2, UNC93B1

Down-regulated or lower (54):
CASK, DUSP3, CD47, ALDOA, DAXX, CYP2C9, RETREG2, KYAT3, RECK, CR2, KIFBP, CAPRIN1, PTK2, SACK1E, CAPNS1, HLA-DMA, NUS1P3, CDH18, FCAR, HPGDS, CRYBB1, BCL6, GPX7, GUCY1A2, COX6A1,
CALR, LINC01565, ACTR5, FXYD3, TIMM17B, HUWE1, EED, ALDH9A1, TGFBR2, FOLH1, MTCL1, DEGS1, RPL39L, CLN3, CLEC1B, IKBKE, APC2, OXCT1, COPZ1, NOP14-AS1, CDC14B, ATXN7L1, DDX3X, APAF1, ASB1,
ATP6V1D, JMJD6, CRK, CNOT4
